# XMD-1499

Organism: Homo sapiens
Source: Enrichr library LINCS L1000 Chem Pert Consensus Sigs
Set type: genes differentially expressed after treatment with a drug or compound
Resource: https://maayanlab.cloud/sigcom-lincs/#/Download

Up-regulated or higher (245):
ADAMTS5, ADIPOQ, ALDH18A1, ALDH1A1, AMIGO2, ANXA3, AOPEP, ARCN1, ARF4, ARG2, ARL1, ARMCX3, ASNS, ASPN, ASS1, ATP1B1, ATP2A3, ATP6V0B, BBX, C1QTNF3, CADM1, CALU, CANX, CAP2, CD36,
CD55, CDR2, CFD, CHIC2, CHPF2, CLDND1, CNPY2, COBLL1, COL10A1, COL11A1, COL5A1, COL5A2, COMP, COX7A1, CST1, CTPS1, CTSB, CUX1, CXCR4, DCN, DHCR7, DIMT1, DNAJA3, DNAJB9, DNAJC10,
DNAJC12, DNAJC6, DUOX2, E2F2, EGFL6, EHD3, EIF2AK3, EIF4G1, EIF5A, ELANE, ELOVL1, ELOVL6, EMC7, ETFA, F13A1, F5, FABP4, FAP, FBN1, FILIP1L, FIS1, FKBP14, FNDC3B, FOXO1, FRMD4B,
FUT8, G0S2, GASK1B, GCH1, GDE1, GFPT1, GLRX, GLRX2, GNAS, GOLT1B, GPX1, GPX2, GREM1, GSTM3, GULP1, GYG1, HBB, HERPUD1, HHEX, HIGD1A, HK2, HMOX2, HSPB8, HSPE1, HTR2B,
IDH3A, IL32, INSIG1, ISG20, ITGAV, ITIH5, KDELR2, KDELR3, KRT18, KRT19, KRT23, LDOC1, LEF1, LIPG, LOX, LPAR6, LRP8, LRRC41, LUM, LXN, LYZ, MAGED1, MANF, MAP1LC3B, MED13,
MEOX2, MFAP5, MGP, MLLT11, MMP11, MMP2, MMP7, MNDA, MOB4, MRPL19, MSMO1, MTCL1, MXRA5, NMD3, NNMT, NR4A2, NSDHL, ODAM, ORMDL2, OSBPL10, P2RY14, PCP4, PHACTR2, PIK3C2B, PLA2G12A,
PLA2G2A, PLOD2, PNO1, PNP, PPARG, PPIC, PRDX2, PRKACB, PRRG1, PSMD6, PTGIS, PTS, PWP1, RAB1A, RANBP2, RAP1GDS1, RARRES2, RDH11, REG3A, REXO2, RGS4, RIOX2, RNASE2, RRP15, S100A4,
S100A8, S100P, SAR1B, SC5D, SCRG1, SEC24D, SEC31A, SELENOF, SELENOT, SIAH2, SLC12A2, SLC12A8, SLC16A1, SLC2A1, SLC2A6, SLC30A1, SLC30A5, SLC31A2, SLC35D1, SLC38A1, SLC38A2, SLC6A14, SLCO4A1, SPOCK1, SQLE,
SRP72, SRPRA, SRPRB, SRPX2, SSR1, SST, STATH, STK39, SULF1, TASOR2, TBC1D9, TBL2, TBX3, TCF4, TCIM, TCN1, TFB2M, TFF1, THBS2, TIMP3, TLR4, TMEM100, TMEM165, TMEM45A, TMF1,
TMPRSS11E, TNFRSF21, TPD52L1, TPM4, TRAM1, TRIB3, TSC22D2, TSLIG3A, TSPAN5, TXNIP, UXS1, VAMP8, VCAN, WTAP, YIF1A, YIPF6, ZFPM2, ZHX2, ZMPSTE24, ZNF652

Down-regulated or lower (245):
COCH, HSD17B8, NDRG1, OARD1, IFT122, DNMT3B, HMMR, NOP53, RIN3, FABP7, L1TD1, RFNG, TCEAL4, PRR7, CCNB1IP1, CDK2, CD44, TIMM22, IK, CAST, PTPRK, CBR3, ITPR3, FST, HLA-DPB1,
PRPF6, HMGA1, MDC1, TSPAN4, HMGB2, SERPINI1, NANOG, UBE2C, AQP8, PMEL, KIFC1, STEAP3, SERPINE2, CAPN3, NSD2, DDB2, MGAM, GGCT, RPA3, RSAD1, HTRA1, ADD3, MLF1, KHSRP, FAIM,
AQP3, TMCO6, HAUS4, ATP8A1, PNMA2, ERBB2, SPRY4, NUP85, EREG, FAM50B, ADGRG1, PGAP3, TARBP1, KIF14, NDC80, SIRT5, PACSIN2, POLG2, FGFR3, MELK, CDKN1B, PROM1, LY75, AFP, ITM2A,
A2M, PADI2, MARCKS, IL6R, TSPAN7, HMGCS2, CEBPB, NOL3, PTTG1, C2CD5, CAMLG, FOXM1, TROAP, GTSE1, SPAG16, GRAMD1C, ARHGAP19, CCNF, LAPTM4B, AKR1C3, TMSB15A, PBLD, ARHGAP22, SPRY2, TOX,
NCAPG2, ASPM, CD52, DLGAP5, CTSV, PLGRKT, ACYP1, PKIG, MAGEA3, SLC1A1, APOBEC3B, FCGBP, BIRC5, CFDP1, THBD, INAVA, RNF167, SPINK2, POU5F1B, SF3A2, SPAG5, DDAH2, IER5, KIF15, ITGA3,
RGS20, FN1, CDH1, TYR, EFHC1, EPS8, NUP62, TBC1D8, CXCL3, AKR1B1, HMGN5, CAPRIN2, DLK1, BRD8, SKAP2, RBM47, MED24, JARID2, JADE2, CEP70, CYP4B1, RIPK4, KRT15, RSRP1, MAGEA6,
GAS6, CHL1, NEK2, SLC4A4, CPNE1, KRT5, NAV2, TES, NETO2, MLPH, BUB1, CDC42EP3, PMM1, SCNN1B, MIS18A, NELL2, SNX1, FXR1, SUPT3H, SHB, LIN28A, AUTS2, YKT6, SNRNP70, SMC4,
CABIN1, TDRD12, KIF20A, CRYM, TYRP1, CDK5RAP3, PHACTR1, LAMP3, FBXL12, ANPEP, TRIP6, ZNF589, LGALS3, CRELD2, ADCY1, PRIM1, PTN, SWAP70, VEGFA, TIMM17B, CTDSPL, AMT, BCAM, PRODH, RUNX3,
TBCD, CD74, PSRC1, TPBG, EIF3D, COX15, UBR7, TPX2, CCNB2, CENPF, SLC2A4RG, RPIA, DCT, DHFR, TNIP1, NASP, PODXL, KYNU, TDRD3, SRPX, MCM5, TRIOBP, CD59, DNASE1L3, DIAPH2,
WEE1, CXADR, GGA1, DUSP2, CAV1, SELENOP, SPRED2, IGSF3, TRIB2, CBX7, LIG1, EPHX2, FXYD2, RNASE6, CDC25B, PLK1, FBLN5, TTK, FUS, CIT
